Organism: Homo sapiens
Source: ChEA3 benchmark signatures
Content: genes that go down after a single transcription factor is knocked out, knocked down or overexpressed (GEO study)

Genes (342):
NUSAP1, MYH10, MRPL3, EEF2, CCT2, GINS1, SPDL1, ATP6V1B2, MKI67, SERBP1, RNF4, CALM1, CAPRIN1, SSR3, MT1H, HNRNPD, LRRC42, MRPS28, PMP22, FAM111A, UBE2S, NOP56, TPT1, H1-10, AURKA,
CCNE1, RFC4, CARHSP1, RACGAP1, AKAP12, CCNB2, TUBB, SRSF3, RANBP9, XPO1, SRSF2, SLC16A1, CBX3, SRP9, FAF1, DLGAP5, PTMAP5, THBS1, SRSF1, MCM2, HSD17B11, SEC11A, PSMG2, HNRNPA1P10, SLC35F2,
CNIH1, DDX17, MMADHC, DEGS1, MRPL17, KIFC1, H2AX, RAB8A, ATAD2, DDX47, TNFRSF12A, KIF2C, CDCA4, PMPCB, SLC25A24, HMGB2, RBBP7, CAPZA1, RPL13AP6, PPP1CC, RAN, TFRC, PARP2, PDGFC, CLIC1,
CSDE1, CTBP2, INPP5F, RRM2, EIF3L, TYMS, USP1, TCEA1, MT1HL1, CCND1, ANP32B, SRSF6, ILF2, MGST3, PABPC3, YWHAQ, HSPD1, RPL39, PYGB, STRAP, RPS27A, TRIM28, CFL1, SETP4, RPL5,
ZNF706, RGS2, HNRNPU, PRNP, HSP90AB1, FN1, RBBP8, DEK, CDKN3, DDX39A, RHEB, PLK1, PRC1, CDKN1B, CENPA, ATP2A2, RPL17, BUB1B, CCN1, RPL36AL, H4C3, MFSD12, MT2A, DCK, GMPS,
EIF4A2, POLR3K, PA2G4, CFAP20, VDAC1, CTNNAL1, RPS8, SP3, PCNA, DONSON, RRM1, OXSR1, IDI1, HMGB1, WDR82, LDHA, RPL34, CDCA8, EEF1A1P9, CHCHD3, HNRNPA0, RBM14, STK24, PHF10, LMNB2,
PBK, NAE1, MOK, SYPL1, RAD23A, YWHAZ, PTTG1IP, SAC3D1, DDAH1, NUCLEOLIN, CCNB1, CCN2, H2AZ1, CDC20, LPXN, CERS2, MAT2A, GLO1, STAG1, DDX39B, MSH6, RND3, CTPS1, RHOA, RAC1,
LBR, PABPC1, PAXIP1, PTTG1, BHLHE40, SLC20A1, HNRNPK, HACD2, UBE2D3, MACROH2A1, GMNN, CDKN2C, CDK2, SNX7, HMGN1, KPNB1, BMI1, NONO, KIF14, ZNF207, PLSCR4, RPL23, SET, HMMR, ASPM,
MCM6, SFPQ, SPAG5, CCNA2, SNRPA, GNG12, CBFB, RPL9, ASAP2, MCM7, SAE1, DNAJC9, VAPA, BLOC1S5, SRSF10, GGCT, ACTB, USP13, CDK4, PPP2CA, PTMA, BTG3, FEN1, IER2, KIF20A,
RPL21, TPM1, PHC2, SLC25A3, AMOTL2, SNRPG, RDX, GULP1, SLC7A5, EPS8, PABPC4, DPYSL2, SLBP, NETO2, CCNE2, SCHIP1, ENO2, SF3B2, MORF4L2, RAD23B, UNG, CCT5, RBMS1, SEH1L, ECT2,
PPA1, MORF4L1, ACTR3, RAD21, MT1X, MAPK6, HNRNPA2B1, FOXD1, ACTG1, DPM1, HMGA2, CAP1, CEP55, HNRNPR, EIF4H, TMEM11, NCAPG, WRAP73, ATAD3A, PNRC2, ATF4, EZR, TIMCC, GINS2, PCBP1,
RNF138, XPOT, STIL, ADRM1, HMGB3, CXXC1, ARPC5, ZWINT, MATR3, IRS2, LARP1, CUL1, TMEM109, CCP110, DHX15, TPX2, CNBP, MFAP1, HNRNPAB, DDX5, ELAVL1, E2F8, HNRNPA3, TRA2B, LMNB1,
PTGES3, KIF4A, TMEM106C, RPA1, SRSF4, BIRC5, U2AF1, NPM1, RAP1B, FOXM1, HNRNPDL, NACA, VDAC3, NDC80, CKS2, PCNP, DUT, EEF1A1, EZH2, HACD3, PFN1, UBR7, NAA50, TMEM123, HSP90AA1,
CCND3, MELK, VIM, MIR1244-3, ANP32E, TJP2, HSPE1, LDHB, RPS7, SMC4, RANGAP1, PTP4A2, PTBP1, RCC1, HNRNPF, RTN4, PFKP

Experiment: E2F1 OE HUMAN GSE2715 CREEDSID GENE 1129 DOWN
